# LJP006 HS578T 24H-GSK-1059615-1.11

Organism: Homo sapiens
Source: Enrichr library LINCS L1000 Chem Pert
Set type: genes differentially expressed after treatment with a drug or compound
Resource: https://clue.io/

Up-regulated or higher (90):
ABCA8, ABCC3, ABCG1, ADAM28, ALDOB, AMOTL2, ANGPTL2, AOX1, AREG, ARID5B, ASPN, BIRC3, CASP1, CCN2, CD55, CEACAM6, CES2, COBLL1, COL11A1, COL3A1, COL4A3, DCN, DRAM1, DSP, ECHDC2,
F13A1, FABP4, FAM8A1, FAS, FHL1, FN1, FOXO4, FZD5, G0S2, GAB2, GABBR1, GRAMD2B, GRB14, H2AC6, HBP1, HOXD1, HSD17B2, IGHM, IMPA2, IRS2, ITGAV, KLF9, KLRB1, KRT18, LAMA3,
LAMB3, LAMC2, LDLR, MAF, MAN1A1, MAPT, MIR22HG, MT1F, MT1X, MTSS1, N4BP2L1, PCK1, PDGFC, PHKA1, PLAGL1, PLEKHA5, PROM1, PTPRO, R3HDM4, RARRES2, RELB, SELENOP, SERPINB1, SLC19A2, SLC37A4,
SLC6A15, SLC6A8, SOX4, SPINK1, SPON2, SPP1, SUGCT, SULF1, THBS1, THBS2, TIMP3, TLR4, TXNIP, VCAN, VNN1

Down-regulated or lower (49):
- ABCD3 (ATP binding cassette subfamily D member 3)
- ADO (2-aminoethanethiol dioxygenase)
- ALDH3A1 (aldehyde dehydrogenase 3 family member A1)
- APOBEC3B (apolipoprotein B mRNA editing enzyme catalytic subunit 3B)
- BASP1 (brain abundant membrane attached signal protein 1)
- BNIP3 (BCL2 interacting protein 3)
- CDC45 (cell division cycle 45)
- CDC6 (cell division cycle 6)
- CDK1 (cyclin dependent kinase 1)
- CENPU (centromere protein U)
- CXCL8 (C-X-C motif chemokine ligand 8)
- DDIT4 (DNA damage inducible transcript 4)
- DTL (denticleless E3 ubiquitin protein ligase adapter)
- EFHD2 (EF-hand domain family member D2)
- EXO1 (exonuclease 1)
- EZH2 (enhancer of zeste 2 polycomb repressive complex 2 subunit)
- FBXO11 (F-box protein 11)
- FEN1 (flap structure-specific endonuclease 1)
- GINS2 (GINS complex subunit 2)
- LIG1 (DNA ligase 1)
- LTF (lactotransferrin)
- MALL (mal, T cell differentiation protein like)
- MCAM (melanoma cell adhesion molecule)
- MCM2 (minichromosome maintenance complex component 2)
- MCM3 (minichromosome maintenance complex component 3)
- MCM5 (minichromosome maintenance complex component 5)
- MELK (maternal embryonic leucine zipper kinase)
- MLLT11 (MLLT11 transcription factor 7 cofactor)
- MYBL2 (MYB proto-oncogene like 2)
- MYL6B (myosin light chain 6B)
- PBK (PDZ binding kinase)
- PCLAF (PCNA clamp associated factor)
- PCNA (proliferating cell nuclear antigen)
- PCP4 (Purkinje cell protein 4)
- PEX11A (peroxisomal biogenesis factor 11 alpha)
- POLE2 (DNA polymerase epsilon 2, accessory subunit)
- PRIM1 (DNA primase subunit 1)
- PRKCH (protein kinase C eta)
- PTGDS (prostaglandin D2 synthase)
- RFC2 (replication factor C subunit 2)
- RRM2 (ribonucleotide reductase regulatory subunit M2)
- SHCBP1 (SHC binding and spindle associated 1)
- SLPI (secretory leukocyte peptidase inhibitor)
- SNAP25 (synaptosome associated protein 25)
- SPTSSA (serine palmitoyltransferase small subunit A)
- STAT1 (signal transducer and activator of transcription 1)
- TUBB4B (tubulin beta 4B class IVb)
- TYMS (thymidylate synthetase)
- ZWINT (ZW10 interacting kinetochore protein)
